# norcyclobenzaprine

Organism: Homo sapiens
Source: DSigDB
Evidence: expression signature from Connectivity Map microarrays

Down in HL60 cells (2):
- LINC00273 (long independently transcribed non-coding RNA 273)
- SLC16A3 (solute carrier family 16 member 3)

Up in MCF7 cells (21):
- BHLHE40 (basic helix-loop-helix family member e40)
- BMERB1 (bMERB domain containing 1)
- CEMIP (cell migration inducing hyaluronidase 1)
- CGA (glycoprotein hormones, alpha polypeptide)
- CYP51A1 (cytochrome P450 family 51 subfamily A member 1)
- DDIT4 (DNA damage inducible transcript 4)
- DUSP4 (dual specificity phosphatase 4)
- GDF15 (growth differentiation factor 15)
- HMGCR (3-hydroxy-3-methylglutaryl-CoA reductase)
- HMGCS1 (3-hydroxy-3-methylglutaryl-CoA synthase 1)
- HSD17B7 (hydroxysteroid 17-beta dehydrogenase 7)
- IDI1 (isopentenyl-diphosphate delta isomerase 1)
- INSIG1 (insulin induced gene 1)
- ISG20 (interferon stimulated exonuclease gene 20)
- LPIN1 (lipin 1)
- LRRD1 (leucine rich repeats and death domain containing 1)
- MAFF (MAF bZIP transcription factor F)
- MSMO1 (methylsterol monooxygenase 1)
- PHLDA1 (pleckstrin homology like domain family A member 1)
- SLC2A6 (solute carrier family 2 member 6)
- SQLE (squalene epoxidase)

Down in PC3 cells (10):
- CXCL6 (C-X-C motif chemokine ligand 6)
- DHRS7 (dehydrogenase/reductase 7)
- EIF5B (eukaryotic translation initiation factor 5B)
- EZR (ezrin)
- LMNB1 (lamin B1)
- PLPP3 (phospholipid phosphatase 3)
- RPAIN (RPA interacting protein)
- SRSF7 (serine and arginine rich splicing factor 7)
- TWF1 (twinfilin actin binding protein 1)
- UTP18 (UTP18 small subunit processome component)

Up in PC3 cells (29):
- CCNG2 (cyclin G2)
- NIBAN1 (niban apoptosis regulator 1)
- CHAC1 (ChaC glutathione specific gamma-glutamylcyclotransferase 1)
- HERPUD1 (homocysteine inducible ER protein with ubiquitin like domain 1)
- DDIT3 (DNA damage inducible transcript 3)
- CDKN1C (cyclin dependent kinase inhibitor 1C)
- GDF15 (growth differentiation factor 15)
- SLC7A11 (solute carrier family 7 member 11)
- DDIT4 (DNA damage inducible transcript 4)
- TRIB3 (tribbles pseudokinase 3)
- MMP1 (matrix metallopeptidase 1)
- SLC1A4 (solute carrier family 1 member 4)
- KLHL24 (kelch like family member 24)
- INSIG1 (insulin induced gene 1)
- WIPI1 (WD repeat domain, phosphoinositide interacting 1)
- SQSTM1 (sequestosome 1)
- JUND (JunD proto-oncogene, AP-1 transcription factor subunit)
- ASNS (asparagine synthetase (glutamine-hydrolyzing))
- NUPR1 (nuclear protein 1, transcriptional regulator)
- STX3 (syntaxin 3)
- HMOX1 (heme oxygenase 1)
- ATF3 (activating transcription factor 3)
- NDRG1 (N-myc downstream regulated 1)
- PHLDA1 (pleckstrin homology like domain family A member 1)
- ATXN1 (ataxin 1)
- RGS4 (regulator of G protein signaling 4)
- NEU1 (neuraminidase 1)
- DNAJB9 (DnaJ heat shock protein family (Hsp40) member B9)
- ARHGEF2 (Rho/Rac guanine nucleotide exchange factor 2)
